Organism: Homo sapiens
Source: Enrichr library L1000 Kinase and GPCR Perturbations
Set type: genes differentially expressed after knockdown, knockout, mutation or overexpression of the named gene
Resource: https://clue.io/

Up-regulated or higher (300):
NHLH2, GNAT1, NME8, ZIC1, XYLB, ZNF142, ATF7IP, STIMATE, NAIP, HYAL2, KIFC1, PPIEL, MUSK, RBMS2, AOAH, BLVRA, TAF15, TMEM94, CYP51A1, PPARD, B4GALNT1, TAT, ACOT9, NEUROD2, ATF7,
CRISPLD2, RPL19, LINC00588, ERCC2, MRPL4, ST3GAL4, SLC29A3, PPARA, HIKESHI, HDAC3, RPRM, RWDD2A, KRT19P2, NDUFS7, ADAMTS9, TSPAN9, RERE, LMTK1, FBXO40, TLR7, SNX3, RNF220, DFFB, PRPF3, ALDH3B2,
DDB1, LILRA1, UBE2B, IQSEC3, NLRX1, PLSCR4, OGG1, CLCN2, MRPL33, ARFGAP1, ATRNL1, MOCS3, HNRNPUL1, NDE1, CD101, BORCS6, RBM12, ENGASE, MORF4L1, MEAF6, MYF5, PLA2R1, SLC1A7, H2AC15, HUS1,
CSTF2T, ZPR1P1, RPS14, SYT5, CLEC4E, TUBA1B, BAX, MSX2, CCDC15, IGLL3P, CLCN4, ZNF576, TRIB2, DUSP8, IFNA16, KLK15, AXIN1, DDO, GPKOW, CEBPG, RGS7, ZNF232, OR3A3, HMOX1, GUK1,
ZFR, CEP295, ZNF696, GID8, MYO7B, POP5, PPIP5K1, AURKA, ATP2B3, ZNF804A, H1-10, NCOR2, CLBA1, OTULINL, AKIP1, MINDY2, U2AF2, LOC100134713, FAN1, PASK, SLC34A2, ACTR10, CDH10, DR1, TULP1,
HOXA5, CCT6A, CD4, MAGI2, PIN4, SLTM, NF1, NPIPB3, RRAS, ACTR5, HMGCR, STUB1, CEP164, SYP, SUPT20H, FBXW4P1, ARHGEF38, STX2, VEZT, CTTN, RALGAPA1, RPL23A, MACF1, ITPR2, MYH4,
GATA2, SMIM8, THNSL1, ADRB2, LRRC3, ATP6V0B, IRF9, CPSF1, GPLD1, ATG7, PGRMC1, LSG1, YPEL1, DNAJA3, ST8SIA5, GADD45A, GUSBP11, LAPTM4A, LINC01565, OPRD1, RNF40, ZNF839, CCNI, SEMA3C, FRY,
TLR3, STRA13, WDR45B, FSCN2, MTAP, CAD, NGF, SAP130, SLC7A1, MARS1, HEMK2, TSG101, SIRT4, GID4, MOGS, NFKB2, LRRC37BP1, CKLF, SYMPK, SEC31B, PKDREJ, RRBP1, SHMT2, TAS2R4, CCDC121,
OXCT2, UBFD1, DPEP2, CNOT4, PNN, QTRT1, AHNAK, HSPB1, MTMR14, PABPN1, GPER1, CRISP1, JCHAIN, SAGE1, IGKV1-5, TRGV5, ATRN, H3-4, RAD17, RGS3, RPL7, FUBP3, INTS14, ATP6AP2, MFAP1,
SDR39U1, MEX3D, CHST8, EXTL3, TK2, KIF14, PPCDC, SP2, ASNS, COPS8, NPHS2, KRTAP4-7, SNX29P2, GTPBP10, CARTPT, GNA11, IFT70A, FBXL18, TSC22D3, SMAD4, SLC25A22, GPR18, DNAJC15, PAFAH1B2, SLC49A3,
PRKAA1, ZNF343, ZNF3, C11ORF48, LBX1, TGFB2, RAB11FIP5, GHITM, PCDHA2, TLN1, MED13L, PFN2, LOC644450, MVD, MYCNOS, DCAF17, OR3A2, ZNF146, RXRB, SCRN3, ABCF2, NIPSNAP2, RPS24, PCDH12, ABCC5,
IPO7, RAX, DLG3, RPL32, RARS2, PTS, DOCK9, FOXB1, ZNF205-AS1, SHANK2, HRH4, RCC1, PCSK1N, RXRA, ZFP69B, FMNL1, HOXC13, TCF4, ZNF814, NOL4, SCO2, PROC, EGR1, IGSF6, SCN8A

Down-regulated or lower (300):
AANAT ABCC3 ABCC9 ABHD6 ABTB2 ACE ADAM20 ADORA1 AGBL2 AGFG1 AHCYL1 AKAP4 AKIRIN2-AS1 ALDOAP2 ANGEL2 ANKRD53 APC2 APOBEC2 ARID3A ARMH3 ASRGL1 ATP5F1C AUNIP AZGP1P1 BAZ2B
BCHE BFSP2 BHMT2 BMP8A BMPR1A BMPR2 BRD3OS C9ORF38 CACNA1E CACNA1F CACNB1 CACNG1 CACTIN CAPN11 CC2D1A CCAR2 CCDC134 CD6 CDK20 CDR2 CEMIP2 CEP162 CERT1 CFAP298 CHST3
CLK3 CNGB3 CNNM1 CNTLN COA3 COG7 CROCC CYBRD1 CYP2A7P1 CYP3A43 DALRD3 DBNDD1 DCAF7 DCHS2 DGCR11 DIAPH1 DIAPH2 DLEC1 DLGAP1 DNAAF8 DNAH7 DSCAM DYM EDAR EEF1A1
EIPR1 ELF1 ELOA2 EPB41L1 EPB41L5 ERC2-IT1 ERCC6L ESRRB F2RL2 FAIM2 FANCC FBXO24 FHL2 FKBP1B FOXE3 FOXL1 FXYD1 FZD9 GATA1 GCC2 GEMIN8 GHSR GLRA2 GOLPH3L GPR137
GPR27 GRIA3 GRIK4 GRIP1 GTF3C3 GTPBP1 H1-1 H2AC25 H6PD HCRT HDDC2 HGH1 HNF1B HNF4G HOXB8 HPS1 HRC HS3ST3B1 HSPA1A HSPA1L HTR4 IER3 IGF2R IGHA1 IL36RN
INTS7 ITGA2B ITGB6 ITIH5 KCNH4 KCNIP2 KCNJ10 KCNN1 KCTD5 KDM1A KIF11 KIR3DL1 KRT31 KRT37 LDB3 LENEP LIMK2 LLGL1 LMAN2 LMOD1 LOC100129648 LPAL2 LPCAT4 LRRC41 LZTS1
MAP1A MAP2K1 METAP1 MKRN3 MLLT10 MMP19 MPL MTA2 MTNR1A MTSS2 MYH15 MYL11 MYL4 NCR1 NEB NEUROG2 NPAP1 NPBWR2 NPY2R NRAS NRF1 NRP2 NSUN7 NTN1 OBSCN
ODF1 OPRL1 OR10C1 OR1G1 OR2F1 OR2H1 OXT PACC1 PACS1 PARM1 PCCA PCDHA5 PCIF1 PCYT1B PDIA4 PGAM1 PHF3 PHKG1 PHLDA2 PIGC PIK3R3 PKNOX1 PKNOX2 PLA2G5 POGLUT1
POLR2B POP1 POU3F4 PPP1R7 PRAMEF11 PRDM5 PRDM9 PRKCD PSMA3 PSMB2 PSMD1 PSME3IP1 PSPN PTPN22 PTTG2 RAB40AL RAD51 RALGDS RANBP10 RASA1 RASSF8 RBFA RBMY2FP RFX3 RIPK2
RNF13 RNF8 RPL13A RPL3L RPL7A RPS4X RPS6 RXFP3 SAMD14 SAP30 SCAMP2 SCARB2 SCN5A SCNN1D SDC4 SEC14L4 SEMA4G SEPHS1 SEPTIN2 SETMAR SIGLEC6 SLC25A31 SLC2A1 SLC52A1 SLC5A5
SNTB2 SPACA1 SPAG11B SPTB SRY SSNA1 ST20 STAG1 STX1A SULT1C2 SYDE1 SYNJ2 TAAR3P TAB2 TACC1 TACR1 TAF1B TCEAL2 TCL6 TCP10L TCTA TEX10 TEX13A TFDP3 TFF2
THAP3 TMEM238L TPR TRAK2 TRPC3 TSSK1B TSSK2 TTF1 TUBA4B TUBGCP2 UBC UBXN4 UNC93A UTP11 WAC WDR11 WIPF1 WNT1 XKR8 ZC4H2 ZCWPW1 ZMYND10 ZNF148 ZNF292 ZNF652

Set: NR5A2 knockdown 96h HCC515
